# hesperetin-2031

Organism: Homo sapiens
Source: Harmonizome dataset CMAP Signatures of Differentially Expressed Genes for Small Molecules
Set type: small molecule perturbation
Association: gene-small molecule associations by differential expression of gene following small molecule perturbation
Measurement: gene expression by microarray

Increased expression (96):
STAC, TTLL4, CD300A, ABHD3, PLCD1, C1QTNF3, PCIF1, PKP3, ELMO2, MT1H, TNFAIP6, MT1X, MASP2, TRIB2, IL18, TRIP11, SLC6A3, NAA80, MAP3K14, CA5BP1, RGS1, MSH3, MEF2D, KDELR3, NPRL3,
TNNT2, CD70, OCRL, TRAC, GBP2, SLC2A3, CDH22, YWHAH-AS1, ZNF133, SUGP1, MFSD11, MYO9B, FHL1, ZC2HC1A, TRD, C1orf159, CLIP1, ME1, ALDH3B1, CETN1, WARS1, AQP9, CCHCR1, HTR1B, VAC14,
AP5Z1, B4GALT1, G6PC3, KIZ, MLLT10, PRRG2, LTB4R, SIK2, IRF7, COPS2, BSCL2, RHOQ, RETREG1, IGF1R, MOB3B, CCL4, MT1F, KLF6, SEC61B, LLGL1, SLC35A3, PTGS2, GCAT, MVK, APBA2,
EPHB6, LILRB3, WDR13, FGFBP1, NQO1, EPX, EPHX1, RNF41, DLG3, BAIAP2, TMEM156, IGSF1, BLVRB, YLPM1, RAP1GAP, CLEC4M, CRY2, GGA1, MT2A, TLE1, NFAT5

Decreased expression (100):
DYSF, HECTD4, MFHAS1, NCKAP1L, CASP3, DNAJA2, GMCL1, CD244, AAR2, KIF18A, FUCA1, RALA, ITPRID2, ACADM, RAB1B, CARD9, PEX26, CNR2, LAMP5, ERO1A, STK25, POP1, CRYL1, ADAT1, STX18,
DDB2, PEMT, URM1, CSRNP2, AGPS, CLPB, SEMA4A, KRI1, RNF220, PISD, ARHGAP10, CLP1, TIPARP, ABT1, GCNT1, SLC25A46, NNT, XKR8, PSMC6, LXN, LPAR6, APIP, MEST, DHX38, FOXM1,
NME6, PPIEL, ANKRA2, RAB3IL1, RCBTB2, MINDY1, MAEA, DECR2, UBE2G1, RARS1, MAPK3, FANCF, GATC, SLC25A22, MUL1, FMO4, ASH1L, AQP2, RSF1, GAB2, QPRT, UBE2NL, ATAD2B, SAMSN1, OARD1,
DCTN6, TTC17, RPIA, H2AC25, BAP1, RRN3, GIMAP6, CD320, CTNNB1, GMEB1, DBF4, MTMR11, ATF7IP2, SPON2, UPF1, RPUSD2, IKZF5, TIPIN, SLCO4A1, POU2F1, GPR183, P2RY6, MIS18A, RABGEF1, RPAP1
